Gene list: CPC012 ASC 24H-ossk 645668-10.0
Species: Homo sapiens
Database: Enrichr library LINCS L1000 Chem Pert
Set type: genes differentially expressed after treatment with a drug or compound
Resource: https://clue.io/

Up-regulated or higher (57):
CREBL2, ZNF93, ERBB3, IL6ST, ZNHIT1, EIF5, ZNF84, CAD, ZNF148, FANCC, ABCA5, CARMIL1, TAF1A, CRELD2, DUSP4, GYS1, CCND2, MELK, ADRB3, ZPBP, DBI, CD93, SOS2, NR4A3, ANXA11,
ALOX5AP, ZNRF4, JPT2, CANT1, NPRL3, EI24, DDX18, ZP2, DHPS, FAM149B1, CASKIN2, AAGAB, ABI2, DDX4, CHMP6, CACNA1G, ITGA4, ZNF839, NTRK2, GRIN1, NFE2L2, SMC1A, VPS26C, KNG1, RALA,
POLR1HASP, ZRSR2, CHD1L, DNAJC4, RAD50, BICD2, NR0B2

Down-regulated or lower (86):
- KIAA0753 (KIAA0753)
- PDIA6 (protein disulfide isomerase family A member 6)
- KAZN (kazrin, periplakin interacting protein)
- ZNF821 (zinc finger protein 821)
- CAP2 (cyclase associated actin cytoskeleton regulatory protein 2)
- ASAH1 (N-acylsphingosine amidohydrolase 1)
- PNLIPRP2 (pancreatic lipase related protein 2 (gene/pseudogene))
- IDH2 (isocitrate dehydrogenase (NADP(+)) 2)
- CD7 (CD7 molecule)
- AKAP1 (A-kinase anchoring protein 1)
- AQP5 (aquaporin 5)
- HBB (hemoglobin subunit beta)
- KDM6A (lysine demethylase 6A)
- CCDC91 (coiled-coil domain containing 91)
- CHRD (chordin)
- AOX1 (aldehyde oxidase 1)
- NR2F6 (nuclear receptor subfamily 2 group F member 6)
- PPFIBP2 (PPFIB scaffold protein 2)
- CEBPZ (CCAAT enhancer binding protein zeta)
- LMF2 (lipase maturation factor 2)
- NTRK2 (neurotrophic receptor tyrosine kinase 2)
- PYGL (glycogen phosphorylase L)
- CXXC1 (CXXC finger protein 1)
- AMACR (alpha-methylacyl-CoA racemase)
- PPIA (peptidylprolyl isomerase A)
- FOXO4 (forkhead box O4)
- CXCL9 (C-X-C motif chemokine ligand 9)
- ISG20 (interferon stimulated exonuclease gene 20)
- ATN1 (atrophin 1)
- ATF4 (activating transcription factor 4)
- EIF5A (eukaryotic translation initiation factor 5A)
- LSR (lipolysis stimulated lipoprotein receptor)
- ENPP1 (ectonucleotide pyrophosphatase/phosphodiesterase 1)
- C2CD2 (C2 calcium dependent domain containing 2)
- PIGB (phosphatidylinositol glycan anchor biosynthesis class B)
- NCKAP1 (NCK associated protein 1)
- SKP1 (S-phase kinase associated protein 1)
- TOP2A (DNA topoisomerase II alpha)
- HSPA1L (heat shock protein family A (Hsp70) member 1 like)
- CUEDC1 (CUE domain containing 1)
- TAF1D (TATA-box binding protein associated factor, RNA polymerase I subunit D)
- ARHGAP32 (Rho GTPase activating protein 32)
- CD320 (CD320 molecule)
- RAB11B (RAB11B, member RAS oncogene family)
- TSEN2 (tRNA splicing endonuclease subunit 2)
- GREM2 (gremlin 2, DAN family BMP antagonist)
- TIMM17B (translocase of inner mitochondrial membrane 17B)
- BCLAF1 (BCL2 associated transcription factor 1)
- AKT1 (AKT serine/threonine kinase 1)
- HERC6 (HECT and RLD domain containing E3 ubiquitin protein ligase family member 6)
- CPNE3 (copine 3)
- ST3GAL6 (ST3 beta-galactoside alpha-2,3-sialyltransferase 6)
- ATP6V0C (ATPase H+ transporting V0 subunit c)
- ADI1 (acireductone dioxygenase 1)
- NAV2 (neuron navigator 2)
- TACC2 (transforming acidic coiled-coil containing protein 2)
- RADX (RPA1 related single stranded DNA binding protein, X-linked)
- CHRNA4 (cholinergic receptor nicotinic alpha 4 subunit)
- DAPK3 (death associated protein kinase 3)
- ATP5MJ (ATP synthase membrane subunit j)
- HAUS6 (HAUS augmin like complex subunit 6)
- UFM1 (ubiquitin fold modifier 1)
- PMPCA (peptidase, mitochondrial processing subunit alpha)
- CDKN2D (cyclin dependent kinase inhibitor 2D)
- IGFBP1 (insulin like growth factor binding protein 1)
- CD86 (CD86 molecule)
- ACADL (acyl-CoA dehydrogenase long chain)
- CREBZF (CREB/ATF bZIP transcription factor)
- ATP13A1 (ATPase 13A1)
- ITGB3 (integrin subunit beta 3)
- COMMD4 (COMM domain containing 4)
- CNOT8 (CCR4-NOT transcription complex subunit 8)
- CDC14B (cell division cycle 14B)
- APOA1 (apolipoprotein A1)
- CLEC7A (C-type lectin domain containing 7A)
- IGFBP2 (insulin like growth factor binding protein 2)
- DLGAP2 (DLG associated protein 2)
- TMEM230 (transmembrane protein 230)
- ARHGAP33 (Rho GTPase activating protein 33)
- ADCY2 (adenylate cyclase 2)
- DECR2 (2,4-dienoyl-CoA reductase 2)
- IL22RA1 (interleukin 22 receptor subunit alpha 1)
- IL27RA (interleukin 27 receptor subunit alpha)
- IFNGR1 (interferon gamma receptor 1)
- NMRK1 (nicotinamide riboside kinase 1)
- RARB (retinoic acid receptor beta)
